# CPC019 MCF7 6H-BRD-K51189903-10.0

Organism: Homo sapiens
Source: Enrichr library LINCS L1000 Chem Pert
Set type: genes differentially expressed after treatment with a drug or compound
Resource: https://clue.io/

Up-regulated or higher (71):
AAK1, ABHD6, ADH5, AGRN, AHCYL2, AKAP13, ALDH18A1, APEH, ARID4B, ASRGL1, AURKA, CDC20, CDC42, CEP76, CETN1, CHL1, CLEC4M, COL4A3, CPNE6, CTRB2, DECR2, DICER1, DKFZP434A062, DLEC1, DNTTIP2,
EFNA3, EPOR, FUBP1, FYN, GCAT, GHRHR, GNRHR, GRK6, HMGA2, HSP90B1, HSPH1, IGHM, IL16, ITGA4, KDM4B, KPNA6, MAGOHB, MELK, MLN, MPC2, MYCBP2, NRXN2, PACC1, PGRMC1, PLPBP,
PMAIP1, PRPF4, PTBP2, PTPRC, PYY, RELB, RRN3, SEC61A2, SIGLEC8, SLC27A3, SNTB2, SPICE1, TAF1D, TALDO1, TANC2, TAPBPL, TBPL1, TRIM13, ZNF839, ZNRF4, ZP2

Down-regulated or lower (42):
GOLGA1, QKI, PRAF2, ANKRA2, B3GALT2, DIMT1, ARAP2, ZNF451, ERAP1, DDX10, CMC2, CLEC1B, ADRB3, ASAP2, HDLBP, CLN3, ALDOA, AKR1A1, ASF1A, SH3BP5, GLUL, AKAP13, CD81, DAXX, CGGBP1,
GTF3A, HSP90AA1, HSD17B12, HCG4B, KRT5, XPO7, LPGAT1, CALM1, CSNK1A1, FFAR2, EYA2, AICDA, CD40, ASIC2, CASKIN2, APOOL, R3HDM4
